Gene list: Omeprazole_A-172
Species: Homo sapiens
Database: Harmonizome dataset Tahoe Therapeutics Tahoe 100M Perturbation Atlas
Description: Omeprazole perturbation in A-172 cell line (Tahoe Therapeutics)
Set type: drug perturbation
Association: gene-drug perturbation associations by differential expression of gene following drug perturbation
Measurement: gene expression by RNA-seq

Increased expression (100):
- FBN1 (fibrillin 1)
- LOX (lysyl oxidase)
- DCBLD2 (discoidin, CUB and LCCL domain containing 2)
- COL5A2 (collagen type V alpha 2 chain)
- HSPA5 (heat shock protein family A (Hsp70) member 5)
- COL1A2 (collagen type I alpha 2 chain)
- ABCA1 (ATP binding cassette subfamily A member 1)
- AKAP12 (A-kinase anchoring protein 12)
- LOXL2 (lysyl oxidase like 2)
- STAT1 (signal transducer and activator of transcription 1)
- SOD2 (superoxide dismutase 2)
- RSAD2 (radical S-adenosyl methionine domain containing 2)
- COL8A1 (collagen type VIII alpha 1 chain)
- ITGB1 (integrin subunit beta 1)
- ANXA2 (annexin A2)
- GAPDH (glyceraldehyde-3-phosphate dehydrogenase)
- UBC (ubiquitin C)
- SPTBN1 (spectrin beta, non-erythrocytic 1)
- COL3A1 (collagen type III alpha 1 chain)
- IQGAP1 (IQ motif containing GTPase activating protein 1)
- IFIT3 (interferon induced protein with tetratricopeptide repeats 3)
- FNDC3B (fibronectin type III domain containing 3B)
- CANX (calnexin)
- IGFBP3 (insulin like growth factor binding protein 3)
- DST (dystonin)
- HSP90B1 (heat shock protein 90 beta family member 1)
- PARP14 (poly(ADP-ribose) polymerase family member 14)
- THBS2 (thrombospondin 2)
- B2M (beta-2-microglobulin)
- IFIT2 (interferon induced protein with tetratricopeptide repeats 2)
- SQSTM1 (sequestosome 1)
- SERPINE1 (serpin family E member 1)
- MEIS2 (Meis homeobox 2)
- DPYSL3 (dihydropyrimidinase like 3)
- TNIP1 (TNFAIP3 interacting protein 1)
- NHS (NHS actin remodeling regulator)
- EIF2AK2 (eukaryotic translation initiation factor 2 alpha kinase 2)
- P4HA2 (prolyl 4-hydroxylase subunit alpha 2)
- CALR (calreticulin)
- AUTS2 (activator of transcription and developmental regulator AUTS2)
- AKT3 (AKT serine/threonine kinase 3)
- P4HA1 (prolyl 4-hydroxylase subunit alpha 1)
- SAMD9 (sterile alpha motif domain containing 9)
- OPTN (optineurin)
- ZBTB20 (zinc finger and BTB domain containing 20)
- PLOD2 (procollagen-lysine,2-oxoglutarate 5-dioxygenase 2)
- SERPINE2 (serpin family E member 2)
- PSD3 (pleckstrin and Sec7 domain containing 3)
- CD44 (CD44 molecule (IN blood group))
- NFE2L1 (NFE2 like bZIP transcription factor 1)
- HDLBP (high density lipoprotein binding protein)
- APP (amyloid beta precursor protein)
- IFIH1 (interferon induced with helicase C domain 1)
- SCD (stearoyl-CoA desaturase)
- ZEB2 (zinc finger E-box binding homeobox 2)
- TNFRSF10B (TNF receptor superfamily member 10b)
- KDM3A (lysine demethylase 3A)
- KCNMA1 (potassium calcium-activated channel subfamily M alpha 1)
- PDIA3 (protein disulfide isomerase family A member 3)
- NFAT5 (nuclear factor of activated T cells 5)
- RIGI (RNA sensor RIG-I)
- SFTPA2 (surfactant protein A2)
- SPAG9 (sperm associated antigen 9)
- CYLD (CYLD lysine 63 deubiquitinase)
- RTN4 (reticulon 4)
- AHNAK (AHNAK nucleoprotein)
- NFKBIZ (NFKB inhibitor zeta)
- IFIT1 (interferon induced protein with tetratricopeptide repeats 1)
- COPA (coat protein complex I subunit alpha)
- ARL15 (ARF like GTPase 15)
- WDFY1 (WD repeat and FYVE domain containing 1)
- CLU (clusterin)
- FTH1 (ferritin heavy chain 1)
- MYH9 (myosin heavy chain 9)
- GULP1 (GULP PTB domain containing engulfment adaptor 1)
- XRN1 (5'-3' exoribonuclease 1)
- OGA (O-GlcNAcase)
- ARRDC3 (arrestin domain containing 3)
- MX2 (MX dynamin like GTPase 2)
- LDHA (lactate dehydrogenase A)
- DKK3 (dickkopf Wnt signaling pathway inhibitor 3)
- KIFAP3 (kinesin associated protein 3)
- BHLHE40 (basic helix-loop-helix family member e40)
- CTSB (cathepsin B)
- ELL2 (elongation factor for RNA polymerase II 2)
- CLIC4 (CLIC family member 4)
- ITPRID2 (ITPR interacting domain containing 2)
- ATP13A3 (ATPase 13A3)
- SLFN5 (schlafen family member 5)
- UAP1 (UDP-N-acetylglucosamine pyrophosphorylase 1)
- GPC6 (glypican 6)
- SVIL (supervillin)
- VCL (vinculin)
- AFF4 (ALF transcription elongation factor 4)
- PJA2 (praja ring finger ubiquitin ligase 2)
- HUWE1 (HECT, UBA and WWE domain containing E3 ubiquitin protein ligase 1)
- MYOF (myoferlin)
- KLF7 (KLF transcription factor 7)
- WARS1 (tryptophanyl-tRNA synthetase 1)
- IFI16 (interferon gamma inducible protein 16)

Decreased expression (100):
TMSB10, ADAMTS6, MT2A, PODXL, VIM, CDH13, KCNQ5, ABI3BP, SUCNR1, SLC39A11, FN1, CSTB, S100A6, HSP90AA1, PBX3, LMNA, EFNA5, PLAT, TPT1, PTMA, EGFR, COL5A1, CACNA2D3, SIPA1L3, RPL37A,
RPS6, SEPTIN7, RPL23, MAP1B, RPS6KA2, DGKG, SEC61G, PFN1, RPL28, CYTH3, FLT1, RPL26, PLXNA2, S100A11, RPL12, FRMD4A, RPS19, ITGA3, SORBS2, PTPN14, RPLP2, DIRAS3, RPL36, KRT81, NAV1,
FMN2, RPS8, RPL35A, MYADM, AGAP1, POTEF, KIAA1549L, IFITM3, S100A4, ASPH, PITPNC1, MACF1, ANKRD11, RPLP1, SASH1, FTL, TUBB4B, IGF2BP2, TIMP2, S100A10, RPS12, CD59, ADARB1, RPL35, LRRC17,
MT1X, HSPB1, RPL31, RPS14, DCLK2, TBCA, RPS24, RPS3, DSTN, RPL9, MBNL1, C12orf75, CCND1, FEZ2, CALM1, MAPKAP1, POMP, ISG15, RPS17, GNAI2, LARP1B, EIF5B, RPL27, HMGB1, FLNA
